# CCT8

Organism: Homo sapiens
Source: Harmonizome dataset CM4AI KOLF21J CRISPRi Gene Perturbation Atlas
Set type: gene perturbation
Association: gene-gene perturbation associations by differential expression of gene A following perturbation of gene B
Measurement: gene expression by RNA-seq

chaperonin containing TCP1, subunit 8 (theta). This gene encodes the theta subunit of the CCT chaperonin, which is abundant in the eukaryotic cytosol and may be involved in the transport and assembly of newly synthesized proteins. Alternative splicing results in multiple transcript variants of this gene. A pseudogene related to this gene is located on chromosome 1. [provided by RefSeq, Sep 2013] (NCBI Entrez Gene Database, 10694)

Increased expression (255):
PYROXD2, DDX60, GRM1, ARHGEF16, OTOG, DNAJB2, IGF1, SLC19A3, NCCRP1, STMND1, UGT1A8, NUTM1, ENPP4, RAPGEF3, PCDHB16, PHETA2, GPR183, NPIPB2, TPPP, LOC124902436, MCM10, TAS2R30, HEPHL1, EHD2, ZNF660,
PCDHB6, EYS, HES7, MRPL53, CCDC68, BRICD5, BTK, IZUMO3, FER1L6, PLEKHG7, BCL7C, SRMS, PDE6G, TTLL2, NECAB3, SLC6A7, FAM167B, ROGDI, VSTM2A, LMO2, SERF1B, RFPL3, TNFAIP3, PTGFR, ZNF792,
SNPH, TMEM72, SPNS2, OR2AJ1, CD164L2, ARRDC2, COA1, ARSA, ZNF180, LRRC56, NPIPA7, ARHGAP30, CSMD3, TRIM47, GABRA1, TNFSF13, NAGS, FSD2, ZNF233, ARRDC4, SPMIP10, OGA, PRXL2A, ATP5PB, ATP5PO,
TMOD4, DARS2, BEND5, MYH2, SPCS2, SPRR2F, ASB6, SHROOM1, PCP4L1, CCN3, EPOP, SPMIP2, DRC5, CIMIP2C, FAM240C, LIPT2-AS1, TMEM238L, H2BC26, UBE2L5, CHCT1, H2BC3, PLPPR2, KRABD3, CRYZL2P-SEC16B, IMPG1,
IMPG2, SF3A1, ADAR, BMI1, SCRT2, CATSPERD, AMHR2, CCDC13, MTNR1B, MLLT6, COX7A1, ATP13A4, EFHB, NKX3-1, SLC9A2, TBX6, VSIG1, ARL14EPL, TBC1D9, HSH2D, MCMDC2, DDTL, NUCB1, CNTFR, ZFP3,
PRR4, PIWIL3, INSRR, C1QL1, TAS2R31, MMP28, ACSF2, TRIM55, NDNF, ENTPD2, TECPR1, ANKFN1, RASGRP3, MUC13, PLEKHN1, SORCS2, EMILIN1, SIAH3, MRPL11, CD248, CIPC, WFDC1, PIK3IP1, CST4, EFCAB5,
TNN, C6orf163, PIH1D2, CYP2C18, CRTAC1, CNKSR2, ZNF784, SCML2, JSRP1, CHRNA9, CHRNA1, UTS2B, GFY, ADAP2, INSL6, SPRYD7, MEPE, KCP, ACSS1, BHLHA15, CCDC177, DLEC1, MZB1, CALM3, LOXHD1,
CDH26, RIF1, FANK1, SLCO2B1, IGSF6, SRSF11, NT5DC4, SMIM17, HTR1D, GDPD5, PENK, PRTN3, HIGD2B, SCN1B, CHST1, ADH6, DCST2, SGK2, ASCL2, CHRDL2, CEACAM21, SOX30, TNMD, NXF3, PYGM,
GLRA1, DCAF13, ALLC, MDN1, RDH16, FRMPD2, GRPEL2, RASSF4, BMP2, MRPL21, CLCN1, CYP27B1, CSNK2A3, SLC22A4, BTBD18, GPR78, TPH2, HIGD1C, C10orf95, ARGFX, TMEM86B, DYDC1, PAG1, P2RX7, LRRC32,
FBXO32, UBE2D1, PCDHGB7, GAL3ST4, CCDC152, ALPK1, ABCG2, AVPI1, C11orf65, ZNF214, HHIPL2, ZNF536, PLGLB1, FSTL3, KCNJ11, MAPK15, NTSR2, MLC1, PXT1, S100A11, CHURC1, IQSEC1, POLR3G, OXSR1, ANKS6,
CAV3, PTPN12, GUCY1A2, RHOG, FBN2

Decreased expression (145):
SHCBP1, GRIA1, CHRNA3, RBM18, FRMD3, PEX5, TIGD7, HEY2, TAC4, TMEM25, TRMT61A, PAQR7, SPSB1, VSIG10L, CCDC69, THAP7, IFT172, LRMDA, SYT12, QPCTL, FOXO3B, GSTM3, INKA2, CRACDL, TRAPPC14,
NBPF19, ZNF468, RGS7BP, ISM1, EBI3, SLC16A13, WASHC1, PSMC2, SH3RF3, SPMIP8, ADAMTSL1, SGK3, PMFBP1, VAMP5, AKR1C1, FCSK, DNALI1, IL17RE, LRRC51, KREMEN2, TENT4B, NAGPA, ZSCAN31, FGFRL1, ENKUR,
PELI3, SEMA3D, SEMA3F, ID4, GPR82, BCO2, FMO5, SAXO1, MTREX, ATRN, ZNF501, HPSE, CFAP74, C19orf73, AK7, NCAN, DRC10, ATP13A2, LAMA5, NACC2, DOCK2, CCDC73, PCDH10, FOXRED2, SLC35C1,
SNX33, AFAP1L1, ADAM9, ZNF543, PF4, HHLA1, RABGGTA, AP4B1, ITGA3, MSRA, TEAD3, SYT4, U2AF1L4, ZNF213, SRCIN1, MYLK4, DHX29, SMARCC2, ZNF497, SDS, RNF208, DCTN5, VSTM5, HLA-DOB, CCDC157,
BANK1, KIAA2012, FIBCD1, INPP5J, CPOX, KAT2A, LRTM1, CYBRD1, ABCA5, IKZF3, TP53TG5, DNAJA4, MMP23B, COQ6, MDM4, KCNE5, FRMPD3, LOC730098, ZNF671, LONP2, MTO1, PRSS50, LCP1, HHIP, RBL2,
ZBTB46, RPF2, NETO1, RBX1, CLIP2, DGKB, CSNK1G2, SLC7A5, TXNRD3, SOHLH2, CA8, ACAP1, ZCCHC24, ANGEL1, INO80C, CYCS, CCDC169, CSTPP1, DNAAF10, PRKCH
